IKBKB knockdown 96h HEPG2
Homo sapiens, Enrichr library L1000 Kinase and GPCR Perturbations

Set type: genes differentially expressed after knockdown, knockout, mutation or overexpression of the named gene
Resource: https://clue.io/

Up-regulated or higher (300):
INCENP, PSG1, IFNA6, RRN3P1, COPS2, NEURL1, LOC155060, LOC100128640, RPLP0, FASTKD2, HADHB, VPS13A, KCTD9, TAF7L, KIF25, IFT38, H2BC11, LRCH1, H2BC17, ZNF154, RBM41, TNFSF18, OR52A1, SLC19A4P, ASIC1,
CYB561, H2BC9, PCDHA9, OTOF, CASP5, DOCK9, DDX51, TCF20, RPUSD2, KCNC1, ZNF235, PARP11, QRSL1, HCRTR1, HPS1, ANKRD26, ACOT11, GOLGA6A, STK24, MYH8, RPL18, SPTLC3, HYDIN, HAP1, LOC400084,
DHX30, PCDHA5, ADGRB3, EEF1G, MSTN, BCAN, COQ3, XPNPEP3, RPL9, C6orf15, PYROXD1, MCF2, SLC6A2, PREX2, HEXA, AKIRIN2-AS1, TAS2R14, R3HDM1, FAM204A, LY6G6E, OSBP, TAAR3P, GRK2, KIR3DL3, RPS27,
VPS33A, SLC38A3, ADCYAP1R1, ATG12, SUGP1, PIK3R4, TFDP3, PRPF18, CRY2, OR7C2, CDC5L, MDM2, MYT1, RAG2, LRRN2, H2BC12, SLC4A5, CEP152, ALG12, H4C8, DDR1-DT, UBE2A, TAF6L, RPSA, ZNF493,
EPB41L5, ZNF614, CTAGE9, L2HGDH, RPL10, SMIM8, CDK5R2, ZIC4, TAF4B, HCN2, DNAAF1, RPS3, PKNOX2, OLIG2, RPS13, RPL27, RAB14, WRAP73, FAIM2, SPTBN4, OR2B6, OR7E24, LCMT2, EYA3, H2BC5,
TAS2R7, QPCTL, RPS18, C5AR2, ZFAND6, IFNA16, H2BC6, PTCH2, CCDC7, CDK5RAP3, TFCP2, IFNA4, ARHGEF7, MTNR1B, RPS4X, NDUFV1, SNX29, SDK2, PIGB, SP2, PWP1, GSTCD, SPACA1, TIMM8A, AGTR2,
TRPM8, PRY, C11orf71, LINC03124, DYM, OCLM, WDR74, RPS16, CIITA, SSX7, MAN1B1, COPA, TSPY1, CFAP70, ID2B, KCNA4, NKX2-5, TAP2, PSG4, NUP160, PKDREJ, FGF23, RPL8, POU2F3, OR12D2,
ANKMY1, H2BC12L, PDPR, ZNF672, EXOC7, ORC4, AVPR1B, DCAF13, CLCN7, EEF1A1, CMKLR2, BCL2, KRT38, CALCR, GAN, CCNT2, DNAH3, QTMAN, REEP2, TEDAR, TOX, ERP44, P4HB, DKFZP434C153, ARHGEF15,
GALK2, PRKX, ZNF224, PDX1, SLC15A1, EFR3B, NEUROD4, HTR5A, PAX9, SLC25A16, AZI2, TBX19, PRPF40A, CACNB1, ATP1A2, SCAND2P, IL1A, RPS29, POM121L2, NUMA1, IL36RN, MUSK, TAPT1, OR7C1, MKRN3,
WSCD2, TPMT, KXD1, RNGTT, SLC5A5, IL3, TRAP1, LAMA3, IQSEC3, COX11, MPST, FBL, DELEC1, TBC1D22B, QSER1, CREB3, ASIC4, TAF1, LOC100134713, PPP5C, PSG11, NT5C2, NMD3, MRPL16, ITGB4,
ADRB3, SLC10A2, TEX13B, RNLS, ASIC2, RLBP1, NMT2, GAPDH, NDUFA5, RORC, SORCS3, RIT2, PLA2R1, H2BC10, OR1D2, GTF3C5, NENF, LOC100507284, KIAA1654, MST1L, ZBTB20, PML, SRC, CASP10, VN1R1,
HRH3, JAK3, NPIPB3, TAS2R8, MAP1LC3B, HSPA12A, ATP6V1D, ENOSF1, OR2H1, HIF1A, MPPED2, CFAP74, KIR3DX1, RNF6, TNIP3, PPARD, PTPRB, MYF5, HERC2P3, SIX2, OLAH, RAD50, RBM34, MCM3AP, CEP131

Down-regulated or lower (300):
DUS2, RCE1, RPS24, SLC16A8, GFRA2, NFIX, LOC254896, DLGAP4, CNTN6, DRC4, CATSPERG, GAS2L1, PRO2964, DLG4, NUP214, TOP3A, SPX, MGAT5, WDR55, RAD51B, LOC100131532, ZNF254, FSHR, FOXC2, RRP9,
GGCX, FRS3, PRDM16, ATXN7L1, HERC3, CHRNE, YAP1, ZNF263, CACNG5, OTUD7B, ENTPD2, TMEM144, CLN8, CAMK2N1, PFN1, GPX5, NEK1, MED16, CDKL5, TRAF3, AVP, ADAM19, MBD3, RBMX2, SH3TC2,
GRK1, SPATA1, AKAP6, PIDD1, PIWIL2, CDKN2D, ASMT, KDM4D, ZNF8, CCDC30, CALM2, H2AP, PGP, WDTC1, SP3P, GPR45, CIAPIN1, CRX, COL19A1, USP2, CINP, TLE6, ADRB1, ADAM29, MAL,
CARD14, HOXD12, BMP10, APOBEC3F, EEF1AKMT2, PDPK1, ZNF586, INSL6, SLC49A3, ZC3H7B, CCDC40, DSN1, EIF2B5, TRIO, RHBDD3, LENEP, TSC22D2, SPAG7, IL4R, C13ORF41, NFATC2IP, EWSR1, MASP2, OPRD1, NCLN,
ST3GAL2, AAK1, FN3K, C14ORF56, SNTA1, MLLT1, ZNF37BP, HACD3, CDKN2A-AS1, SDC1, HSD17B1, MINK1, DOCK5, AANAT, FTL, GPR107, KCNA1, MYH13, GGA3, ZNF253, DMC1, PDE6H, PDZD7, FSCN2, APBA1,
CCDC82, KRT19P2, VPS50, ZBP1, UBE3A, PLOD3, HTR7P1, XIAP, HOXC6, SMG5, ETV3, SLC9A3, ZNF385D, IFNA1, BTRC, DIO3, CLTB, OPRL1, LPAL2, PYGO1, RPN1, PEX5L, JMJD6, POU3F3, KRT35,
TAB1, TRBV10-2, APAF1, TUBA1B, TNFRSF4, GLRA1, EFCAB11, PEG10, PTPRT, CDC7, KNOP1, PHF20, NTN3, SYNJ2, LOC100506571, INTS15, TSR3, KALRN, PTGER1, HTT, SLC35C1, CHRNA10, SPMAP2, CHRNG, KIRREL1,
PRLR, BCORL1, GJA8, CLCN4, ACR, SIGLEC8, ZBTB7A, NF2, SAFB2, GTF2A1, CHRNA4, LRRC3, PSPN, H3-4, PCYT1B, LOC100507630, SLC1A7, S100A13, WDR62, FBXO41, ARPIN, POFUT2, MRPL41, ANKS1B, NRF1,
ST7L, SMPD1, BET1L, ACTL7B, FER1L4, FBXL18, CLDN11, PCSK7, PTPN21, IL6R, PKD2L2, GLP2R, TAF13, UBE2D3, PAPOLG, LIMK1, FOXP3, RASAL2, ITGB1, CMA1, GNAS, ZNF3, PCDHGA1, MAP7D3, TBL2,
KIFC1, ULK4, TAOK2, IRF2BP1, SBSPON, ACRV1, NFYC, SRR, PSMD2, MAPK4, LFNG, ADRA1D, TCP10L3, RS1, TONSL, FAM215A, OR10C1, PFKFB4, OPN1SW, PPP1R10, ARHGAP28, WRAP53, MAG, USP22, RAB26,
GSN-AS1, MC1R, FN1, RBM22, GUCA1B, ZNF335, DEFB126, CAPN11, CTSD, CHAT, CRYBA4, DDX27, GPR39, GPR135, NT5M, G3BP1, CENPO, NRDE2, XYLB, RUNX1, PURG, FOXL1, ERAP2, USB1, SELL,
AAR2, EPS15L1, B4GALT7, SOS2, BAZ1B, CPNE6, SMARCD1, PPY2P, ZNF771, OR7A17, SHH, COPS7B, YY2, PIK3C2G, SLIT3, CDON, KRTAP5-9, ST8SIA2, TRAPPC14, MPL, HOXB8, ATOSB, CCN2, CRYBA1, BFSP2
